Organism: Mus musculus (genes given as human orthologs)
Source: ChEA3 benchmark signatures
Content: genes that go down after a single transcription factor is knocked out, knocked down or overexpressed (GEO study)

Genes (233):
AARS1, AARS2, ABI3, ADAT3, AHCY, ALDH3A2, ALLC, AP1B1, ARMCX2, ASB6, ATCAY, ATF4, BACH2, BBS5, BGN, BHMT, BLOC1S1, BLVRB, BNIP3L, BRINP1, BZW2, CAPN2, CCDC47, CCND1, CCND3,
CDH1, CDSN, CELA1, CELA3B, CENPI, CHN2, CLU, CMAS, CNOT8, COL6A1, COMMD4, COPG1, COPS8, COQ2, CORO2B, CSE1L, CSK, CTBP1, CTIF, CTRB1, CYP2E1, DAD1, DCP2, DDX42, DEFA5,
DNAJC7, DUSP6, E2F2, EARS2, EBP, EFL1, EMG1, EML3, ENO1, ENTPD2, ERCC5, ETV5, FABP5, FAH, FAM149A, FAU, FKBP10, FKBP8, FLCN, FMO1, GALT, GAMT, GARIN2, GCHFR, GGA2,
GIT1, GLMP, GPC1, GPR61, GRHL1, HDAC1, HDAC4, HDAC7, HES1, HEY1, HEY2, HPS4, HSPB9, IDH3B, IER5, IFFO1, IFI30, IFT70B, INPP5A, ITGB1BP1, JPT2, KERA, KIF2C, KLK1, KRT1,
LAMP1, LENG8, LIM2, LRIF1, LRRC19, LRRC74B, MAEA, MAEL, MAP7D1, MAPKAPK3, MARS1, MATN2, MEX3B, MEX3C, MFAP5, MGAT4B, MGST1, MRPL37, MS4A1, MTMR12, MYL12A, MYOZ1, NBEAL2, NCAPD2, NDUFA2,
NDUFB3, NFE2L1, NIFK, NMUR2, NOP2, NPDC1, NR1H2, NSMCE4A, NTAN1, NTSR1, NUCB1, OAF, OCA2, OLFML1, OLFML2A, OTUD1, PDIA4, PEX11A, PEX13, PHETA1, PITPNA, PLS3, POLG2, PON1, POPDC3,
PRELID3A, PRSS35, PTP4A1, PVALB, PXDN, RAB11FIP5, RAI2, RANGRF, RASA3, RDM1, REV1, RGCC, RNASE1, RNASEH2C, ROBO4, RPL7L1, RPS6, SAV1, SDC1, SEC13, SEC23B, SEMA4A, SERPINF1, SERPING1, SF3B4,
SFT2D3, SFTPB, SGTB, SH2D3C, SH3BP1, SH3PXD2B, SIRT2, SLC25A15, SLC30A7, SLC44A2, SLC4A2, SLC6A8, SMARCAL1, SMIM7, SNRPD1, SNRPD2, SNX4, SP2, SPANXN4, SPG21, SRPK1, ST6GALNAC2, SUMO2, SV2B, TBC1D10C,
TEKT4, TENT5C, THAP11, TICAM1, TINF2, TLCD1, TMEM14C, TMEM175, TMEM184B, TNFAIP1, TNFRSF18, TNP1, TPSG1, TPST2, TSPYL5, TUFT1, TXK, UBE2A, UBQLN3, ULBP1, VAMP8, VCPKMT, VPS26A, VPS51, WDHD1,
WDR36, WDR38, WRAP53, XKR5, YPEL5, ZBED6, ZC3H12A, ZC3H18

Experiment: MEF2D KD MOUSE GSE47150 CREEDSID GENE 366 DOWN
